Gene set: BRD-K03109492_-666_A375_6.0_h_10.0_um
Species: Homo sapiens
Database: Harmonizome dataset LINCS L1000 CMAP Signatures of Differentially Expressed Genes for Small Molecules
Set type: small molecule perturbation
Association: gene-small molecule associations by differential expression of gene following small molecule perturbation
Measurement: gene expression by L1000 assay

Increased expression (168):
KLF4, CX3CR1, 1060P11.3, NFIL3, HBB, IL6, HCAR3, ACKR3, ARHGAP29, MT1X, FOSB, ASPN, MMP7, RGS2, GATA6, CDKN1A, TRIB1, TIPARP, SNAI2, CYB5R2, ADM, TNFSF10, LIF, HILPDA, SGK1,
VTCN1, CXCL8, IER5, CITED2, MMP3, IFI27, G0S2, CHI3L1, DDIT4, APOC1, ZFP36L1, SLPI, ETS1, EFNA1, MT1H, HSPA6, ENPEP, ELL2, DYRK3, CMAHP, HMOX1, SOX4, NDRG1, MT1F, EMP1,
CXCL14, THBD, MAFF, BAMBI, MT1E, IER2, MYC, MCL1, MAFB, SLCO4A1, ZFP36L2, KLF6, PIM1, ALDH8A1, GEM, KLF10, CDV3, GPRC5A, SERPINB2, RHOB, TM4SF1, SLC2A3, CCNL1, CEBPB, XIST,
IRF1, KRT14, INHBA, NR4A3, ID2, DUSP6, RAP1GAP2, SIK1, ADRB2, KRT19, SERPINE1, HES1, MOXD1, NAMPT, EGR3, SERPINA3, SOX9, PFKFB3, FOS, PTGS2, IGL, DUSP5, RGS1, DNAJB2, INSIG1,
F3, KRT15, GADD45B, CDH6, S100A8, TNFAIP3, FOLR1, PTGER4, ADAMTS1, IFITM1, IER3, TGIF1, ETS2, GADD45A, CHIC2, LPXN, PPP1R15A, ID4, STC1, SOD2, JUND, MYB, SOCS3, DUSP1, ARC,
RUBCNL, DUSP10, FZD7, CCN1, BCL6, NFKBIA, DNAJB1, LDLR, FOSL2, PLAU, BTG2, FCGR3B, PLK2, TUFT1, NR4A1, HBEGF, KLK10, CDKN1C, ATF3, BHLHE40, ZFP36, MT1HL1, EGR1, BHLHE41, RND1,
MT1G, JUNB, DUSP2, NR4A2, HMGCS1, FHL2, S100A12, EGR2, JUN, CLDN4, DDIT3, LUM, CCN2, ELF3, MMP1, EIF1, PDGFA, KLF2

Decreased expression (41):
ACOT9, ACTA2, ANPEP, ASPH, ATP6AP2, CCNF, CCR7, CIRBP, COCH, DDX3Y, GNA11, GRIA2, HNMT, ITPR1, LAPTM4B, LBR, NEFH, NETO2, OLFM1, PDE10A, PLCB3, PLK1, PON2, PTP4A2, RAB13,
RAC1, ROBO1, RPS4Y1, SLC39A6, SLC7A11, SNX6, TBC1D4, TGFBI, TM9SF2, TMX4, TOP2A, UCHL1, WSB2, YTHDF1, YWHAB, ZMYND8
